# A549 MOMELOTINIB 1ΜM 24H

Organism: Homo sapiens
Source: Enrichr library Sciplex Drug Perturbation Signatures 2025
Set type: genes differentially expressed after treatment with a drug or compound
Resource: https://jaspar.elixir.no/

Up-regulated or higher (500):
AARS1, ABCC2, ABHD12, ABR, ABTB3, ACACB, ACLY, ADCY6, ADCY9, AEBP2, AFTPH, AGR2, AHNAK2, AKR1B1, AKR1B10, AKR1C1, AKR1C2, AKR1C3, ALDH1A1, ALDH3A1, ALDH3A2, ALDH3B1, ALDH7A1, ALG3, ANKRD13C,
ANKRD17, ANKRD50, ANP32A, ANXA1, AP1G1, AP1S3, AP2M1, AP2S1, APLP1, ARB2A, ARHGAP11B, ARHGAP18, ARHGAP21, ARHGAP35, ARHGDIA, ARL6IP1, ARPC3, ASCC3, ASXL1, ASXL2, ATG12, ATL3, ATP1B1, ATP5F1C, ATP6V0E1,
AUP1, BAZ2B, BBS2, BLOC1S1, BLTP2, BRI3BP, BSG, CA5B, CALR, CAND1, CANX, CAPN2, CASK, CAVIN1, CCAR1, CCDC6, CCND1, CCND3, CCNF, CCT3, CD151, CD2AP, CD44, CD63, CD81,
CDIN1, CDK6, CELF1, CEMIP2, CENPB, CENPN, CENPO, CENPP, CEP128, CEP89, CHAF1A, CHLSN, CHN1, CLN6, CLPTM1, CLPTM1L, CLU, CNIH1, COL18A1, COPE, COX5B, CP, CPA6, CPLX2, CPNE8,
CREBBP, CREM, CRTAP, CSNK1G1, CST3, CTPS1, CTSD, CTSL, CUEDC1, CUL4B, CUL5, CUX1, CYB5B, CYB5R3, CYBC1, CYFIP1, CYP24A1, CYP4F3, DCAF1, DCBLD2, DCLK2, DDX46, DERL1, DHRS3, DHX34,
DNM1, DPP9, DPYSL2, DST, DYNC2LI1, EEF1A1, EHD2, EIF4G1, EIF4G3, EIPR1, ELF3, ELP2, EMC7, EPHX1, EPS15L1, ERC2, ERCC3, EREG, ERLEC1, ERMP1, ESCO1, EXOC6B, EXT2, EYA4, FAABTP,
FADS2, FAM111B, FAM174B, FANCM, FAT1, FLNB, FOXRED2, FRK, FTL, FZD9, GALNT10, GALNT15, GALNT5, GANAB, GAPDH, GATAD2B, GCLM, GCN1, GFPT1, GLI2, GNA12, GNPDA1, GOLGA3, GOLIM4, GOT2,
GPAA1, GPATCH2L, GPHN, GPS1, GPSM2, GPX2, GRB14, GREB1, GSTCD, H1-10, HACD3, HGS, HIF1A, HIPK2, HIPK3, HLCS, HMGA1, HSF1, HSPA4, IDI1, IFT81, IGF1R, IGFBP4, INF2, INTS7,
ITGA5, ITGA6, ITGAE, ITGB5, ITM2B, KAT6A, KDELR1, KIF3A, KIF5B, KLF3, KMT2A, KRT18, KRT19, KRT8, LAMP1, LAMTOR1, LEMD3, LGR4, LIN52, LIN9, LMAN2, LPAR1, LPP, LRCH1, LRP10,
LRRC41, LRRK2, LSM4, LURAP1L, MAGI3, MAN2A1, MAP2K6, MAP3K8, MAVS, MBTD1, MCM3AP, MCU, MDM2, MED29, METTL2A, MFSD8, MGST1, MKNK2, MON2, MPG, MPZL1, MRPL12, MRPS23, MTG2, MUSK,
MYL12B, MYL6, MZT2B, NDUFAF2, NDUFB2, NDUFS8, NEK4, NFIB, NIPSNAP1, NME4, NONO, NPC1, NPEPPS, NQO1, NR2F6, NR3C1, NR5A2, NR6A1, NRG1, NRIP1, NSD3, NTPCR, NUDC, NUDCD1, NUDT5,
NUFIP2, NUP160, ORC4, OSBPL10, P3H2, P4HB, PACS1, PAXBP1, PCDHB16, PCYOX1, PDAP1, PDIA6, PDSS1, PDSS2, PDZD8, PEBP1, PERP, PFN1, PHACTR4, PHF19, PIGL, PIR, PKM, PLA2G4A, PLCXD3,
PLEC, PLP2, PLPP1, PLXNA2, PM20D1, PPIB, PPP1R10, PPP1R9A, PPP2R2C, PPP4R3B, PSMB5, PSMC3, PSMD5, PSME4, PTBP1, PTER, PTGS2, PTMS, PTPN14, PUM1, PUS7L, PYGB, QPCTL, RAB34, RAB3B,
RABIF, RABL2A, RAD51C, RALY, RB1, RBM28, RFX7, RHOBTB1, RIN2, RNF214, RNF217, RNF43, ROBO1, RPL10A, RPL15, RPL19, RPL23A, RPL26, RPL27A, RPL31, RPL35, RPL36, RPL39, RPLP2, RPS14,
RPS16, RPS17, RPS19, RPS20, RPS23, RPS27A, RPS6KB1, RPS9, RRM1, RSPO3, RTN3, RUSC2, RXRA, S100A10, S100A4, SCCPDH, SCD, SEC11A, SEC24A, SEC31A, SEL1L, SELENOI, SEMA3C, SERPINA2, SERPINB9,
SERPINE1, SH3GL1, SHLD2, SIPA1L1, SIPA1L3, SLC11A2, SLC12A2, SLC12A6, SLC19A1, SLC25A21, SLC2A1, SLC2A6, SLC31A1, SLC35B4, SLC35F5, SLC36A4, SLC38A1, SLC38A10, SLC44A1, SLC52A2, SLC6A6, SLC7A7, SLCO3A1, SMAD3, SMAGP,
SMARCA5, SMG9, SMIM44, SNRPA, SNX3, SOD2, SPOP, SRRM2, SSR1, ST6GALNAC3, STARD3, STRN3, STYXL1, SUGP2, SUPT6H, SUSD1, SYNGR2, SYNJ2, SYT17, TAF4, TANGO6, TAPBP, TBC1D2, TBC1D4, TBC1D9B,
TBK1, TBX18, TEAD4, TEX10, TEX264, TFG, TFRC, TGFB1, TLK1, TM4SF4, TMBIM4, TMCO1, TMED10, TMEM165, TMEM33, TMEM41A, TMEM9, TMPO, TMSB10, TMSB4X, TNFRSF10A, TNFSF15, TNKS2, TNPO3, TNS3,
TNS4, TPM4, TRAM1, TRIM28, TRIP4, TRIR, TSC22D1, TSPAN14, TSPAN4, TSR1, TTC27, TTC3, TUBA1B, TUFM, TXN2, TYMS, UBA6, UBAP1, UBB, UBE2D2, UBE2D3, UBL4A, UCHL1, UFC1, UGDH,
UGGT1, USP13, VAV3, VEZF1, VIM, VKORC1, VPS13A, VPS72, WDR81, WSB2, WWTR1, XRCC5, YIPF5, YME1L1, ZBTB11, ZCCHC7, ZDHHC12, ZDHHC13, ZDHHC5, ZER1, ZFAND6, ZFHX3, ZMYND8, ZNF770, ZYG11B

Down-regulated or lower (500):
AATF, ABCC1, ABCC3, ABHD3, ABLIM1, ACACA, ACADVL, ACTG1, ACTN4, ADAM10, AGAP1, AGFG1, AGO3, AHI1, AK4, AKAP10, AKAP13, AKT3, ANK3, ANKIB1, ANKRD11, ANKRD27, ANLN, ANTXR1, AOPEP,
AP2B1, APBB2, APP, ARHGAP26, ARHGAP5, ARHGEF28, ARID2, ARIH1, ARL15, ASAP1, ASPH, ATAD2B, ATE1, ATP11A, ATP2A2, ATRN, ATRX, ATXN10, ATXN2, ATXN3, AUTS2, B4GALT1, BABAM2, BAIAP2L1, BAZ1B,
BDP1, BIRC6, BNIP2, BOD1L1, BPTF, BRCA2, BRWD3, BTBD9, C5, CACNA1D, CACNA2D1, CADM2, CALD1, CAPZA2, CCDC137, CCNI, CDC42BPA, CDC42SE2, CDCA2, CEP126, CEP170, CEP350, CEP85L, CERS6, CHD4,
CHD8, CHKA, CHPT1, CLIP2, CLOCK, CMIP, CMSS1, CNKSR3, CNNM2, CNOT10, CNTLN, CNTN1, CNTNAP3B, COA1, COBL, COL4A4, COL5A2, COP1, CORO1C, CPNE4, CRIM1, CRK, CSE1L, CSGALNACT1, CTBP2,
CTNND1, CUL4A, CYP20A1, CYRIB, DAPK1, DCTN2, DDAH1, DDX17, DDX56, DENND1A, DENND4A, DENND4C, DENND5B, DICER1, DIS3L2, DNAJC5, DNAJC7, DOCK10, DOCK5, DOCK9, DSG2, DUSP5, DYNC1H1, ECPAS, EEF2K,
EFNA5, EGLN1, EHBP1, EIF3A, ELF2, ELL2, ELMO1, ENAH, ENOSF1, ERBIN, ERC1, ETNK1, ETV6, EXOC6, EXT1, FAF1, FAM107B, FAM222B, FANCC, FARP2, FBXL17, FBXL20, FBXO11, FBXO17, FCHSD2,
FGA, FGB, FGG, FILIP1, FKBP1A, FMNL2, FN1, FNBP4, FNDC3B, FOXK1, FOXP1, FRA10AC1, FRMD3, FTO, FYCO1, GABPB2, GABRB3, GCLC, GIGYF2, GLB1, GLIS3, GMDS, GNAQ, GOLM1, GOLM2,
GOLPH3, GOSR1, GPAT3, GPATCH8, GPC6, GPCPD1, GRAMD1A, GRAMD1B, GSE1, GTF3C2, HDGF, HDLBP, HECTD1, HERC4, HIP1, HKDC1, HNRNPC, HNRNPH1, HOOK3, HSPA5, HUWE1, IGF2BP2, IGF2BP3, INO80, INSR,
IPO9, IREB2, IRF3, ITGA3, ITSN1, JADE1, JMJD1C, KANK1, KAT6B, KCMF1, KDM6A, KIF21A, KIF23, KIFC3, KLF12, KLF5, KLF7, KPNB1, KTN1, KYNU, LARGE1, LIPH, LLGL2, LPGAT1, LRIF1,
LRMDA, LRP8, LRPPRC, LRRFIP2, LTBP4, LYN, MACF1, MAML3, MAN2C1, MAP4K5, MAP7, MARK3, MEF2A, MEIS3, METTL16, MFHAS1, MINK1, MLLT10, MLPH, MORF4L1, MORF4L2, MPHOSPH9, MRPS5, MSI2, MSN,
MTHFD1L, MTMR3, MUC5AC, MUC5B, MVP, MYO1D, MYO1E, MYO5A, MYO5C, MYO9A, N4BP2L2, NAP1L4, NBAS, NBEA, NBEAL1, NCEH1, NCKAP5, NCOA2, NCOR1, NCOR2, NDC1, NEIL3, NEO1, NFAT5, NFE2L2,
NFIA, NINL, NIPA1, NR2C1, NRAS, NSD2, NSMCE2, NTN4, OSBPL9, OSMR, PA2G4, PAN3, PAPPA, PAPSS2, PARD3B, PARN, PBX1, PCDHGA5, PCED1B, PCNX2, PDE10A, PDE3A, PDE4B, PDE4D, PDE8A,
PDK4, PEAK1, PHF21A, PHGDH, PHLDB2, PHLPP1, PIAS1, PIP5K1A, PLCB1, PLCB4, PLD3, PLEKHA5, PMEPA1, PNISR, PNPT1, POLR1A, PPFIBP1, PPP1R12A, PPP4R1, PPP6R3, PRKAR1B, PRKCA, PRKCE, PRKD2, PRNP,
PRPF38B, PRPF40A, PRPF40B, PRPF8, PRR14L, PRTG, PSD3, PSMD1, PTGES2, PTGR1, PTPRA, PTPRF, PTPRG, PTPRM, PTPRS, PUS7, PVR, PWP1, PXDN, QSER1, R3HDM2, RAB1A, RAB28, RAB3GAP2, RAB6A,
RABGAP1L, RAD9A, RAI1, RALGAPA2, RASAL2, RB1CC1, RBM39, RBPMS, RCOR1, RDX, RERE, REV3L, RHPN2, RNF213, ROCK1, RPL13A, RPN1, RPS10, RPS27, RPS3, RPS5, RPSA, RSF1, RSU1, RTTN,
RUFY2, SAE1, SAMD8, SBF2, SCN9A, SEL1L3, SEPTIN9, SERBP1, SESTD1, SETD5, SETX, SF3B3, SFMBT2, SFPQ, SH3D19, SHANK2, SLC23A1, SLC25A2, SLC30A6, SLC39A11, SLTM, SMAD2, SMARCC1, SMARCC2, SMG6,
SMURF2, SMYD3, SNX1, SNX25, SNX5, SNX8, SOS1, SPAST, SPIDR, SPTBN1, SQSTM1, SREK1, SRGAP1, SRPK1, SS18, SSBP2, ST6GAL2, STAG2, STK24, STK39, STRBP, SUZ12, SYAP1, SYNE2, SYT1,
TACC2, TAF15, TAOK1, TBC1D22A, TBC1D5, TBC1D8, TBCA, TBL1XR1, TCF12, TCF20, TCF7L2, TEAD1, TECPR2, TENT2, TESC, TET1, TFPI, TGFBI, TGFBR1, THOC2, THSD4, THSD7A, TJP1, TLK2, TMEM117,
TMEM230, TMEM245, TMOD3, TNFRSF10B, TNPO1, TNRC6A, TP63, TPT1, TRA2B, TRAPPC9, TRIM24, TRIM37, TRIO, TTC28, TUBB, UBAP2, UBE2E1, UBE2R2, UBR5, UNC13B, URI1, USP3, USP32, USP34, VCP,
VEZT, VMP1, VPS35L, WDR20, WWC1, WWOX, WWP2, XIAP, XXYLT1, YARS1, YIPF4, YWHAQ, ZBTB20, ZC3H13, ZFC3H1, ZNF207, ZNF280D, ZNF331, ZNF33A, ZNF518A, ZNF609, ZNF644, ZNF652, ZSWIM5, ZSWIM6
